Screen: Activation increases resistance to the virus in HuH-7, Virus: Zika virus 0.2 MOI
Species: Homo sapiens
Database: BioGRID ORCS
Description: activation of the hit gene increases cell proliferation in the presence of Zika virus
Cells: HuH-7 (Hepatoma Cell Line)
Setup: Virus Exposure, 10 Days, Virus: Zika virus 0.2 MOI
Phenotype: response to virus
Library: Human SAM library in lentiSAMv2 backbone (CRISPRa, activation, SAM (NLS-dCas9-VP64/MS2-p65-HSF1))
Format: Pool, positive selection
Genes scored: 18434
Analysis: MaGeCK
Hit criterion: Score.2 (p-Value) < 0.05
Study: Dukhovny A (2019), PMID 31142663

Hits (936):
IFI6, ISG20, TUT7, IFNL2, HELZ2, IFNLR1, EGFR, IRF1, MAVS, TRIM25, BCL2L1, KRT33B, AMER1, MFSD2A, DHX29, CHRND, ENG, MLXIP, SEPTIN4, ARB2A, ARRDC4, ZBTB42, STAT2, ANKS1B, IFNB1,
DUXA, PITPNB, B3GNT8, AMFR, FOLH1B, RPH3AL-AS1, SPECC1, KRTAP5-5, SUSD2, L3HYPDH, CSRNP3, IRF9, TTC14, IKZF3, EFCAB5, SIRPB1, NFASC, MKRN3, ARID5A, SDE2, TRAPPC6A, DDC, ZNHIT2, meteorin, RIMKLB,
KCNJ2, SLCO1A2, ARHGDIA, PJA1, MTOR, SPATA21, WWOX, NUDT6, RRBP1, KHNYN, TICAM1, CACNA1I, CDH4, TXK, NPFFR1, MYH13, OR52N1, DOC2A, GAPVD1, EDNRB, TTLL11, HTR3D, IL5RA, PTOV1, CCDC59,
PRLR, ZFYVE27, MAPKAP1, DRC2, KRTAP7-1, MTUS2, NHSL2, MAML2, MSMB, SMIM22, ASMTL, BET1, PRG3, ICOS, SND1, ONECUT1, LRRC45, GDF15, trifunctional_protein, TMEM154, UNC5A, PRND, LOX, CCDC17, KPNA2,
PRR13, DRC5, TMCO5A, PITRM1, CD180, WD_repeat_containing, SHFL, CCDC198, APBA2, LMCD1, ENTPD1, MRPL57, FLI1, BABAM1, NFAT5, CFH, LYPD4, PER3, RMP64, PLEKHG7, BTBD8, CEP57, CCDC74A, ZFP64, MBTD1,
C19orf12, ZBTB4, ACTRT2, ATG12, MORF4L1, EBI3, TMEM64, APCDD1L, FBXL18, KCNK18, HPD, adaptor_protein, KRTAP1-4, OR6C70, HYDIN, MED14OS, RABGGTA, RUMY4, EXOC3-AS1, FASTK, SLC35B1, DOCK8, TBC1D3I, SSPN, TLCD4,
ZSWIM7, SPHK1, NDST2, C1QTNF6, UCK2, PKD2L2, DYNC2I1, HLF, TAS2R9, SNRNP27, SUSD3, SNAPIN, ACRV1, KLC2, UXS1, HOXC11, GRTP1, MYOT, KRTCAP2, SATL1, KRT75, PCM1, SSTR3, OR51F2, FEM1A,
HIBCH, PIP, LFNG, ADAMTS18, RFC3, AMPD2, PF4, DPP10, CLDN12, BRMS1L, RAB32, MAP3K7, ITGB5, RAD51, GPRASP1, UGT1A3, ELFN1, ABHD17A, TMEM35B, GPR34, CD46, TRPM8, CLTRN, HEATR5B, TCERG1,
PDE7B, ATP1A1, AK1, POLR3B, UBLCP1, ZNF513, AGR2, OR1D5, LRRC75B, DBR1, PPP1R3G, BPI, NUF2, OPN5, EIF5A, ZNF532, RPS6KA5, RSF1, ERO1B, DEPDC7, ARMC9, VIPAS39, PEX11G, CACNG3, KRTAP9-3,
FCN3, HDGF, TXLNB, CTAG2, GKN2, NTSR2, TMEM92, NCF4, OR5M8, ZNF345, KDM5C, NPPA, ITPA, ABCA2, FSBP, ATP6V0B, COL4A6, HGSNAT, TBC1D29P, KYNU, GATA2, OR2A5, SH2B3, FAM43A, MOK,
ULK2, FASN, SDF2, SLC25A22, PLEKHM2, amylo-alpha-1, ZNF274, DES, BRWD1, DIPK1C, cancer/testis_antigen_family_47, IRF2, TRIP4, SRF, DCDC1, FREM1, C1orf94, UQCRHL, RHPN2, OR2AG2, PABPC1, SHLD1, ADM, IFNL1, translocated_promoter_region,
GHDC, PLPPR4, ACTN1, CPN1, NEB, KLF2, CDHR3, PTCD3, PKHD1, MRPL13, GRIN1, MGAT4D, CACNA2D3, MTCL3, PBDC1, PARD3, WDR36, COX7B2, OR4E2, ARL11, GABBR1, MTAP, SLC51A, MSRB2, SERPINA1,
SRPRA, OR2V2, TLE2, OR52H1, PUM3, BMP15, DCUN1D3, INPP5A, DHTKD1, ANXA10, KATNIP, C1QTNF3, CNIH4, PIMREG, ADGRG5, GNAI2, ANXA8L1, FHDC1, EEF2K, CCDC15, NUP205, transducin_beta_like_1, LGI2, DNA_polymerase_epsilon, ALDH1B1,
CD226, HBA1, AIP, CDK16, RNASE7, FXYD2, KIF5B, RNF180, PHETA1, IFNA21, INS-IGF2, C1D, MCUB, chitinase, GABRR1, MBOAT1, GPR83, PATE3, DDX6, MMP20, ARSB, TRPC4AP, PTHLH, STRIP1, dolichyl-phosphate_mannosyltransferase_subunit_2,
ZNF16, P2RY4, LMO4, ORMDL3, VPS8, PLAC1, RBX1, CA2, HNRNPK, PLAC4, PARP16, ASB2, SOCS3, GATA1, MDM4, RPL7, CIDEC, LAMB1, TDRD12, ZFP90, RTF2, FAM227B, TMEM52B, OR11H6, RPS19BP1,
EXOC7, CADM4, PUS1, ADCY1, TSC22D3, CDK2AP1, ANK1, CHD9, CDK7, KSR2, CREBBP, DNAJC18, DEFB4B, CRYBB1, PGRMC1, LACRT, MAX, FOXL1, SPDYE4, OPN3, ZSCAN25, CCN4, PLGLB1, LDHD, SMOC1,
NPY5R, UBQLN3, KANK2, STX4, BMP2, SNAP23, PLSCR2, PDE3B, LGALS9B, CSNK1A1, PORCN, TMSB15B, TDRD5, MCF2L2, NFIC, DAZ2, SEPTIN6, SYT8, PRKAR2A, MLH3, SLC45A4, DAPK1, CDC42BPG, ZNF211, amine_oxidase,
SPHK2, DEFB131A, FADS2, SHMT2, VPS37B, NCOA2, cytochrome_c, PRRX1, NDUFV3, DRP2, ATXN7, OR13G1, SLC39A4, ZDHHC3, CCL24, UBXN6, NXF3, RAI14, ATF6B, RAB11FIP1, GMEB2, CTRB1, ZDHHC12, GABRG2, EIF3B,
GPR108, GPS2, KLRF1, NCOR1, VAX2, ZNF155, INSIG2, SEC16_homolog_B, LENG8, NARF, ANKRD17, SLC22A5, SORT1, STPG3, GABRA2, GALNTL6, GML, DBT, NEK9, ZMAT4, UHRF1, RIOK3, RPGR, SPN, PRELID3A,
NXT1, AEBP1, TSPO2, ERP27, CCPG1, ZNF583, CEP350, CIZ1, MYOF, GIGYF1, MEP1B, TRIM6, SLC33A2, SLC8B1, OR6K6, FCGRT, CT62, ZNF559, ZNF165, CCNY, SIGLEC7, ABHD1, GDNF-AS1, ISYNA1, CABP5,
EFCAB14, GYPC, TANGO2, PRRC2A, BCS1_homolog, SP110, KRTAP3-2, EPB41L5, ADAM22, PLEKHA2, CYP26C1, IMMP1L, IRX1, IKZF2, PIGU, SPAG11B, DNAJA3, DEXI, ZBTB18, CLEC9A, ZNF561, RAG2, SLC26A5, FUS, tsukushi,
MMRN2, RASGRP3, SMC6, SYNPO2, E2F1, LRRTM4, SLX1_homolog_B, UNC50, SNRNP40, SACS, VPS36, EIF1, GTF2A1L, TMEM41A, CDKN1A, ELMO1, GTF2H1, SIT1, C1QTNF7, COLEC12, CDH17, MYC_binding_protein_2, ARHGAP1, PAN2, IL17RD,
UTRN, RGPD1, LONRF1, NRGN, TMEM139, SYT3, SLIRP, OR51D1, PLA2G4D, DCTN1, TM4SF20, TINAGL1, ADCY5, ACD, BPGM, PPP2R2D, PYCR3, TP63, STEAP3, SMIM12, CEBPD, SIRPD, CFAP157, FLACC1, KRT38,
FAM110A, CHRNB4, ZDHHC15, MESP1, ZNF350, RDH10, CCNB1IP1, TMCO6, PCDH18, AGBL3, GSTK1, TMTC1, KIAA2012, TNS2, EFCC1, AHCYL1, RERG, NFIB, HSPA1L, TM4SF1, CNOT10, DEAD-box_helicase_3, ERAP1, FAM161A, FER1L6,
KCNC4, PLAG1, TNRC6B, DTYMK, HRH2, ZNF774, VANGL2, FNDC1, UBE2H, ATP6V0A1, Alport_syndrome, AKAP14, ADCY8, COX6B2, TSLIG3C, MAST1, PKD1L1-AS1, NCAPG2, RASSF8, PTCD2, POM121, KCNQ4, MYLK3, ALPK3, BORA,
ATPSCKMT, TRIM9, OR1S2, BRINP3, PAFAH1B3, ATXN3L, ARHGEF1, RNF168, MAGEA11, CCR8, pleckstrin_homology, IHH, PELI3, OCM, BCAS4, ARL17B, SLC6A4, VN1R2, GPCPD1, CCDC33, HOXD13, CRHR2, FAM20C, IKBIP, RBM22,
LGALS3BP, ENO3, CMTM2, PDE12, MOBP, ARPC1B, CEP55, CEP152, ABHD5, SLC6A14, RRM2B, DNAH7, CTSZ, RDM1, TKFC, CD300LD-AS1, C3orf36, LIN28B, PCDHA7, MTR, KCNJ11, OSBPL10, RPS6KA3, BMP2K, DDRGK1,
CHD8, KLRC1, CD9, ATF6, OR10C1, CA8, REEP4, DENND11, SLC10A5, SPP1, FKBPL, MS4A6A, SST, SLC18A3, DYNLT2, GJD4, ADGRL2, CDK9, KCND1, NRXN3, NPIPB9, METTL25, MALT1-AS1, SYT4, SLC2A9,
CLDN18, RRS1, P4HB, PCDHB15, DSCR4, OR5M10, PHGDH, PMS1_homolog_1, HSF4, SDS3_homolog, VPS13D, KLHL36, MAD2L1BP, PAQR8, TRMO, SMPD2, TLCD1, TPSD1, PRRT3, DYNLT1, PLA2G2E, AREL1, C6orf62, GARIN5A, NLRP11,
DNAI3, ACSL4, NCAPH2, UCP3, EFHB, RMC1, RIMS4, MKRN1, SOX13, OR14C36, ATP6V0D2, CBR3, CDK4, SLC27A6, IGSF5, GLRX, ABCG8, MBD2, PLAC9, RND1, FKBP14, H1_histone_family_member_N, IFNGR2, TRAPPC11, CNOT6,
OR8U3, SMCP, ATP6V1E2, SP5, NRARP, TNFAIP6, IL1RAPL2, ZRANB1, ECM2, TRMT61A, KRABD3, RIN3, CDT1, ZNF217, PALM2AKAP2, TMEM38A, RASGRP1, NDUFS5, TRRAP, putative, ATXN7L3, DAXX, PARN, CELSR3, mucin_21,
AXIN2, DEPP1, LIPN, TEX15, SNX14, CTH, CDK5, FAM216B, RIT2, DMAP1, NGDN, TTC24, DHX16, HNRNPUL2, DOCK11, USO1, RPS19, transporter_1, CFAP99, KREMEN2, GRID2IP, TOP2A, VCPKMT, UBXN4, GTPBP10,
MRPS10, L3MBTL4, ADSL, OR2L5, PPOX, HNF1A, GNRHR, HEXIM1, FRRS1, PAT1_homolog_1, C11orf21, DHH, YAE1, CIAO2A, GPR153, ST14, SACK1G, SNX1, XPOT, CXXC5, FANCF, GBP1, H3-5, DLD, TAS2R42,
SHH, INPP5B, LCMT2, S1PR2, IFNL4, SMIM3, ZFP28, PAGE2B, CAMK2D, CTNND1, STX8, C12orf60, PTGDR, AKR7A3, IFNA17, WDR46, ALAS2, OR2A12, ZNF703, OTOP3, HK2, GPR155, GPX6, VSNL1, MFAP4,
troponin_C2, EIF2A, LRPAP1, VTN, DPYSL4, INTU, KIF24, ZNF765, ACTN2, PSKH1, AP1AR, MLEC, IFITM5, PDZD2, RAB3D, A_RNA_polymerase_D5, TNFRSF10B, OR6T1, RC3H1, KCNN4, C1orf52, S100A11, CBLC, U2AF1L4, MBD5,
KLHDC2, DACT3, SLC27A3, NECTIN1, CHST10, TRIM21, RBM11, CELA1, DPH2, NACAD, CBLN1, CDH24, OR2A14, GMPPB, TMEM106A, MT1H, RETNLB, FKTN, OR4D9, MAS1L, CCL23, H3-3A, KRT222, OR56A5, TAS2R19,
PLIN5, IFNA1, EMP2, SYNGAP1, TNFRSF25, C17orf107, LHFPL1, PDIA5, SERBP1, OCRL, CTF1, LBX1, NRN1L, SLC35G2, LMTK3, MRPL12, ANKRD63, KRT76, RAPGEF6, TELO2, CMC4, SCGB3A1, DPPA2, C2orf80, CYP1A2,
ARHGAP15, RNF115, MEIG1, NMI, LRP10, WDR82, HCRTR2, RALB, OR5P3, IRGM, TBC1D3L
